Organism: Homo sapiens
Source: Enrichr library RNAseq Automatic GEO Signatures Human
Set type: genes differentially expressed between conditions of a GEO RNA-seq study

Up-regulated or higher (250):
ACHE, ACTC1, ADAMTS3, ADCY1, ADGRB1, AFAP1, AIP, AMIGO2, AMMECR1, ANO3, ARID5A, ARMCX1, ASB2, ASCC2, ASIC1, ATOSB, BAIAP3, BCKDK, BCS1L, C1orf115, C1QL3, CA10, CA4, CABP1, CACHD1,
CAMK1G, CAMKV, CCDC3, CDH10, CEP170B, CEP170P1, CHMP7, CHRNB2, CHST1, CHURC1-FNTB, CMC1, CMTM8, COL26A1, CRYM, CSMD3, CTB-50E14.5, CTNNBIP1, CTNNBL1, CTU2, CTXN1, CUEDC2, CUL7, CYP46A1, DAB1, DDN,
DGKG, DISP2, DLGAP1, DOK6, DUSP6, DYNLT2B, EFNB3, EHD3, EIF2B5, ENTPD1, EP400, EPB41L4B, EPHA1, EPHA5, EPHA6, EPS15L1, ERICH3, FABP3, FABP7, FBXL14, FBXO2, FLRT3, FMC1-LUC7L2, FOXO3B, FREM3,
FRMPD4, FUCA1, GABRA5, GABRB1, GABRQ, GDA, GLA, GPR162, GPR88, GRM1, GRM2, GSPT2, GUK1, H2AC18, H2BC4, H4C3, HARS2, HPCAL4, HPRT1, HSD11B1L, HSPE1-MOB4, HTR1B, IFI6, IFT140, IGSF21,
IL17RB, INO80E, ISLR2, KBTBD4, KCNG3, KCNH7, KCNIP1, KIAA1549L, KIFC3, KLHDC3, KLHL22, LACTB, LASP1, LIMD2, LIN7B, LL0XNC01-16G2.1, LPCAT1, LRRC3B, LRRTM1, LY6E, LY6H, LYPD1, MAGED4, MAGED4B, MAGEE1,
MANEAL, MAP10, MAPK11, MARS1, MBOAT7, MCOLN1, MOGS, MRAP2, MRPS7, MSTO1, MTA1, MTG1, MUC6, MYG1, NAGA, NCBP2AS2, NDUFS3, NELFB, NELL2, NHSL3, NKAIN3, NR4A3, NUDT22, NWD2, NXPH1,
OBSL1, PAK1, PANK4, PAOX, PCDH8, PCNX2, PCP4L1, PDE2A, PDZRN3, PDZRN4, PHOSPHO2, PIGV, PIH1D1, PIP5K1C, PITRM1, PLAAT1, PLEKHA5, PLPPR4, PNMA5, POMZP3, PPIAL4G, PPP1R9B, PRKCG, PTGER3, PTH2R,
PTPRR, RAMACL, RAN, RASL10B, RASSF1, RBBP8, RIPOR2, RNF150, ROBO2, RP11-1070B7.3, RP11-49K24.6, RP11-80H18.3, RP5-1187M17.10, RPL24, RPL28, RPL6P27, RPP25L, RPS10-NUDT3, RPS26P6, RPS26P8, RTN4RL1, RTP5, SAMD5, SCN3B, SCN9A,
SIPA1L2, SLC25A22, SLC2A13, SLC32A1, SLC35F1, SLC43A1, SLC45A4, SLC4A3, SMOC2, SNAPC2, SNHG28, SNRPA, SPHKAP, SPINDOC, ST8SIA5, STX1A, STYK1, SUSD4, SWT1, SYN1, SYN2, SYNGAP1, SYT4, SYT7, SYTL5,
TCAF1P1, TENM1, TMEM108, TMEM229B, TMSB10, TNS3, TRPV2, TSPAN33, TUBGCP6, UBALD1, UBE2V1, UNC79, UPP2, UQCRFS1P1, USP35, USP43, VIP, WDR17, ZNF284, ZNF346, ZNF473, ZNF717, ZNF804B, ZNF831, ZSCAN20

Down-regulated or lower (250):
ANAPC15, ALG11, TMEM41A, TCP11L2, HAPLN2, GALC, DHRS1, TAF7, HPS3, RPL13A, SEPTIN8, XPC, POP5, C4A, OTUD6B, TMEM98, CBFB, RNF125, OGFRL1, ZNF507, BTN3A2, POC5, CTNNA3, TMCC3, KCNJ10,
UBE2H, SPINK9, MIGA1, PDE1C, WASF2, MOBP, CREB5, CTSS, WDFY2, GATD1, CHP2, RP11-434D12.1, C21orf91, KCNK6, RRBP1, NACAD, MBNL2, PLXNB3, TLCD2, RBM8A, TPM4, SLC44A1, ARPC4-TTLL3, PLAAT3, PPM1A,
CNTN2, SPOCK3, DIPK2A, HSD11B1, SMAD2, GPRC5B, CRLF3, ARHGEF26, AIMP1, H2BC11, SGPL1, TNFSF10, RETSAT, CATIP, LIN54, ASPNAT, ISCA2, TRIM56, SORT1, PRR5, AC007318.5, JTB, TRPC4AP, RP5-972B16.2, TRAPPC6A,
PLPP7, VLDLR, SLC5A11, DNAJB2, ZDHHC20, ITGB4, REEP3, PLEKHG3, BCL2L13, AC110615.1, ANLN, PLEKHH1, PCDH9, POLR2M, ZNF251, TMEM144, MPP2, CYP2C8, ENOSF1, PMP22, LYRM7, FGFR2, SPTLC2, ABCC4, CTSV,
MAP7D1, SPCS2, CBR1, SEPTIN4, WSB1, KLC3, HHLA2, PPP1R14A, CEP170, IVNS1ABP, SEMA7A, DSCC1, GM2A, H3-3B, TMEM52B, ZNF19, RC3H2, DTX4, NEB, STEAP3, ATP10B, ELL2, MGAT3, NRF1, FMC1,
KDM4A, HIF1AN, MBP, MED1, OSBPL1A, MMP2, KCNH8, SLC25A45, U2AF1, DAAM2, JAM3, SH3TC2, DPY19L4, DEPTOR, GJB1, GTF2H2C, GPCPD1, MON1B, MRPL48, MAG, TFEB, SLC39A6, NCBP3, GAB1, PPIF,
PMP2, AMOTL2, ARRDC3, BET1L, PUF60, TMC7, TTLL7, DSCAML1, LAYN, CD2AP, CNKSR3, SEMA3B, FCGR2A, DOCK5, ELOVL1, CHADL, INIP, FAM107B, CHMP2B, ZNF788P, SCUBE2, GIT2, CNDP1, MRPS25, COG8,
FRMD4B, ABCC9, PREX1, PSPN, SPP1, RASGEF1B, NDRG1, YY1, ATP11A, WDFY1, CA2, SNX22, STRA13, PLLP, C2orf92, PIP4K2A, APH1A, SLC48A1, KLRD1, CPNE2, ST3GAL5, RMND5A, DENND2B, CSRP1, SUPT20H,
PMM2, FAM171A1, PTMA, LGI3, CNP, PXK, RIPK1, DHRS4, CR1, STYX, CEP104, PDE7A, FCSK, ST18, TBC1D12, ZNF726, GNA14, SLC71A1, PLP1, ERBB3, CDK11A, AHSA2P, SQLE, TBL1X, EFHC1,
DBNDD2, PHLDB1, PBLD, SLC19A3, CAPN3, FAR1, CDKN1B, BCAS1, EME2, HMGA2, FOXO3, DAPK2, TTYH2, RAB43, TRIM59, NLK, PCSK6, CERCAM, FNBP1, ENPP2, TF, AGL, SYNJ2, BHLHE41, MOG

Gene list: Ago2 Hits-Clip Ago2-Mirna-Target Complexes GSE52082 1
Study: GSE52082
